Organism: Homo sapiens
Source: Enrichr library LINCS L1000 Chem Pert
Set type: genes differentially expressed after treatment with a drug or compound
Resource: https://clue.io/

Up-regulated or higher (51):
AASS, ADH5, ALDH18A1, ALDOB, AMZ2, ANK1, ANKRD12, APBB2, APOE, ARHGAP28, C11ORF48, CAPRIN1, CAPZA2, CCR9, CD81, CD84, CDHR1, CEP97, CIZ1, CLN3, CR2, DICER1, DTL, EP300, EPHA3,
ERGIC3, ERLIN1, FAM149B1, FOXC2, HEBP1, HLF, HLTF, HSP90B1, HSPH1, IGHM, JPT2, LOXL1, LYRM1, MELK, NFIB, NR0B1, PHGDH, PROS1, PTK2B, RAB11B, RITA1, SH3BP5, SMC1A, SYNGR3, TSPAN3,
ZNF586

Down-regulated or lower (37):
- ADCY9 (adenylate cyclase 9)
- ADK (adenosine kinase)
- ASB8 (ankyrin repeat and SOCS box containing 8)
- ATG3 (autophagy related 3)
- ATP2B1 (ATPase plasma membrane Ca2+ transporting 1)
- AURKA (aurora kinase A)
- BBIP1 (BBSome interacting protein 1)
- BEX4 (brain expressed X-linked 4)
- BRD4 (bromodomain containing 4)
- CACNB1 (calcium voltage-gated channel auxiliary subunit beta 1)
- CAPN9 (calpain 9)
- CEP135 (centrosomal protein 135)
- CTTN (cortactin)
- ELK1 (ETS transcription factor ELK1)
- FZD9 (frizzled class receptor 9)
- FZR1 (fizzy and cell division cycle 20 related 1)
- GABBR2 (gamma-aminobutyric acid type B receptor subunit 2)
- GFAP (glial fibrillary acidic protein)
- GFPT1 (glutamine--fructose-6-phosphate transaminase 1)
- GTF2E2 (general transcription factor IIE subunit 2)
- IGFBP1 (insulin like growth factor binding protein 1)
- IMPDH1 (inosine monophosphate dehydrogenase 1)
- KCNJ16 (potassium inwardly rectifying channel subfamily J member 16)
- KIR3DX1 (killer cell immunoglobulin like receptor, three Ig domains X1 (pseudogene))
- MAPKAPK2 (MAPK activated protein kinase 2)
- MTCL1 (microtubule crosslinking factor 1)
- NOS3 (nitric oxide synthase 3)
- NRIP3 (nuclear receptor interacting protein 3)
- NRSN2 (neurensin 2)
- NTRK2 (neurotrophic receptor tyrosine kinase 2)
- NUS1P3 (NUS1 pseudogene 3)
- PPID (peptidylprolyl isomerase D)
- RECK (reversion inducing cysteine rich protein with kazal motifs)
- SPAG7 (sperm associated antigen 7)
- TAX1BP1 (Tax1 binding protein 1)
- TOX4 (TOX high mobility group box family member 4)
- TP53BP1 (tumor protein p53 binding protein 1)

Gene set: CPC008 HT29 6H-ncgc00182390-01-10.0
